Gene set: AMH
Organism: Homo sapiens
Source: Harmonizome dataset LINCS L1000 CMAP CRISPR Knockout Consensus Signatures
Set type: gene perturbation
Association: gene-gene associations by differential expression of gene A following perturbation of gene B
Measurement: gene expression by L1000 assay
anti-Mullerian hormone. Anti-Mullerian hormone is a member of the transforming growth factor-beta gene family which mediates male sexual differentiation. Anti-Mullerian hormone causes the regression of Mullerian ducts which would otherwise differentiate into the uterus and fallopian tubes. Some mutations in the anti-Mullerian hormone result in persistent Mullerian duct syndrome. [provided by RefSeq, Jul 2008] (NCBI Entrez Gene Database, 268)
Link: https://ncbi.nlm.nih.gov/gene/268

Increased expression (250):
GNAS, DNAJA3, SLC26A3, FABP1, PLAT, IFI44L, CD93, ROBO1, IFI6, TBX3, MX1, IFIT1, ISG15, CRABP1, SPARC, PRDX2, AREG, NID1, MAB21L2, IFI27, SERPINA1, ASAP1, NAV2, CLIC5, SLC5A6,
CXCL14, SOX11, OAS2, LUM, DKK3, OAS1, RSAD2, PDIA3, NTRK2, ACKR3, VPS28, IFI44, NEBL, XIC, NPY1R, FXYD6, SPARCL1, BST2, EGR2, TCIM, CXCL12, IL13RA2, LRRFIP1, CLDN8, IRS2,
RBMS1, TRIM22, HEY1, TSPAN7, GPA33, IGF1, ZG16, CHGB, VWF, MARCKS, PCK1, MAFB, LMO2, FABP4, GPC3, ARHGEF40, DAXX, SLC26A2, ATF3, APOLD1, LMO3, DKK1, MS4A12, CXCR4, CH25H,
CPE, AQP1, HMBOX1, CYRIA, SCGB2A2, ELF1, TPP1, COL14A1, LIMCH1, MEP1A, ADH1C, NFIB, NLGN4X, CD36, PTCH1, SFRP1, RASA4, GATM, MAF, GREM1, LGALS3BP, SEC14L1, OAS3, HSPH1, ASS1,
C7, CDH5, NES, OGN, GGH, LRRN3, RGS5, SCD5, ATIC, TIMP3, SIRT3, MTUS1, CX3CL1, UGT2B17, HPGD, THBS1, TFPI, GRB7, TMEM176B, SP110, CA2, TMT1A, OLFM4, KRT20, SEMA3C,
MERTK, MCL1, CHST15, NR3C2, PDGFC, PKIA, ARID4A, PADI2, EDN3, RASSF2, PDE4B, GARRE1, CEACAM7, ABAT, NCAM1, ADH1B, NCOA3, ALDH5A1, MX2, C8orf33, CADM1, WARS1, SEMA6A, GBP2, MBD1,
HSD11B2, CDH17, PCBP1, ADIRF, LHFPL6, GBP1, SLC25A15, PEG3, CEACAM1, ANKS1A, NR2F1, MSX1, VCL, PGAP3, VEGFD, EIF5A, PDZD2, SORD, LAMP3, BEX1, HEPH, FGFR1, ENPP1, RGS1, HSPD1,
PID1, SMARCC1, ITGA6, DDX17, EGR3, TSC22D1, EPB41L3, PCDH17, LCP1, ID3, ITIH5, PRNP, UGT2B28, PLCB4, SLC20A1, IGFBP5, ZC3H13, PLIN2, MRPL19, POSTN, MGP, ADGRL4, XPO7, TRIM14, IFIT2,
PCDH9, PEBP1, ASAP2, PAH, PRKCA, MAN2A1, TNFRSF10B, CD302, KRT23, CEP170, CLCA1, ZNF281, PCOLCE, SLC35G2, CHP2, DHRS2, DCTN4, INSR, MIR22HG, EDNRA, C5AR1, FOXN3, MUC2, IFIT3, TMEM204,
IL6, RPS4Y1, SATB2, MXI1, ANK2, OLFM1, SORL1, ASPN, RIN2, COL6A1, NR4A2, FOXO1, TEK, SLC2A10, KLF7, TUBB2B, MT2A, FZD10, OXTR, GIMAP6, SARAF, GPM6B, NDNF, MARF1, ZBTB10

Decreased expression (243):
LCN2, CA12, LTF, CSTA, SLPI, KLK11, WFDC2, IPO13, SSBP2, TPSAB1, CYP1B1, EMX2, CXCL5, SERPINB2, TPD52L1, MAP7, ELF3, YBX3, ITGAE, S100A8, NXN, HP, CYB5A, CYBA, P3H2,
NTS, FXYD2, S100A9, HS2ST1, GSTP1, PITX1, KLK10, NQO1, COXFA4L2, TACSTD2, NKG7, ENC1, PPP1R3C, TESC, GTF2A2, H1-2, MPC2, PTK2B, TNFAIP8, PERP, ALDH3A1, DEF8, AMH, RPS5, CTSH,
CHI3L1, BCAT2, VNN1, SOD2, CHP1, TCN1, CNPY3, ALOX5AP, HS3ST1, TIMM22, MUC5B, HDDC2, CCL20, CRYM, KRT13, IGLL1, AMDHD2, C1GALT1, SERPINE2, EML3, RIT1, STK26, HOXB2, PIR, MRPL12,
ALDH1A1, ALDH3A2, SERPINB3, TMEM160, GNG10, PLAAT3, APOC1, MBL2, PYCARD, MSMB, BAD, IL18, ANXA10, APMAP, MYRF, CAPN1, MAD2L1, PDZK1IP1, FST, AKR1C3, GNB1L, TPM4, NNMT, SDHAF3, SMYD3,
FOLR1, UBE2M, BSG, LSR, CST7, TMEM14B, TFF1, CPSF4, H2AC25, CDH6, ADA, PPP1R1A, TSPO, IFT57, PKM, TMEM126B, CD9, CRISP3, ATP6V1D, PLOD2, EPHB6, EMP3, NFKBIE, REG1A, SNX10,
SLC1A3, MYB, MTRR, BPIFA1, GRB2, NAPA, MRPS10, ARHGEF28, BCL2L1, DUSP14, RHCG, MAOA, CXCL9, KCNJ15, TRAPPC6A, EZH2, PHACTR1, TFF2, VAV3, ELANE, CENPU, CLEC5A, PRG2, RBPMS, MMP7,
RWDD1, CETN2, OGFRL1, USP3, DBF4, ME1, BTBD2, ANXA4, PPP1CA, GALC, MUC1, UGCG, KYNU, ADM, SPAG1, SLC4A2, MEIS2, FOXC1, IGFBP2, ENO2, CITED2, GPR88, TGM1, TWF1, NPC2,
RPA2, CAMK1, MZB1, GTPBP8, OVGP1, KLK8, CDK7, TMPRSS4, NME5, NMB, RIPK4, ABCC4, RAB3B, BNIP3, MYO6, ABHD14A, TRIOBP, NPM3, DAPK1, GCNT3, PTMS, S100A14, GALNT7, HOXC6, CYP4B1,
STIMATE, APOBEC3G, AAMDC, S100A2, SGMS1, LGALS2, RAB25, SLC25A36, ACAP1, CRNN, YME1L1, HBS1L, MIOS, ITGB3BP, NMU, SLC25A14, CASP10, AKR1A1, PSPH, FABP6, E2F8, MAD1L1, ZNF468, INHBA, TRIM16,
AKT1, SFTPB, SLCO4C1, CA9, AGR2, KLK5, PGC, SLC25A4, SLC16A3, CD7, CD48, CRIP1, PTGES2, SF3B5, BPGM, GATA6, XCL1, POLB
